Organism: Homo sapiens
Source: Harmonizome dataset LINCS L1000 CMAP Signatures of Differentially Expressed Genes for Small Molecules
Set type: small molecule perturbation
Association: gene-small molecule associations by differential expression of gene following small molecule perturbation
Measurement: gene expression by L1000 assay

Increased expression (29):
- 1060P11.3
- ALDOC (aldolase, fructose-bisphosphate C)
- ASNS (asparagine synthetase (glutamine-hydrolyzing))
- BNIP3 (BCL2 interacting protein 3)
- BNIP3L (BCL2 interacting protein 3 like)
- CD55 (CD55 molecule (Cromer blood group))
- CXCL8 (C-X-C motif chemokine ligand 8)
- DDIT4 (DNA damage inducible transcript 4)
- EGLN3 (egl-9 family hypoxia inducible factor 3)
- ENO2 (enolase 2)
- GLRX (glutaredoxin)
- IGFBP3 (insulin like growth factor binding protein 3)
- KDM3A (lysine demethylase 3A)
- LPAR1 (lysophosphatidic acid receptor 1)
- MAFF (MAF bZIP transcription factor F)
- MT1M (metallothionein 1M)
- NAMPT (nicotinamide phosphoribosyltransferase)
- NDRG1 (N-myc downstream regulated 1)
- NFIL3 (nuclear factor, interleukin 3 regulated)
- P4HA1 (prolyl 4-hydroxylase subunit alpha 1)
- PFKP (phosphofructokinase, platelet)
- PGK1 (phosphoglycerate kinase 1)
- PKM (pyruvate kinase M1/2)
- RGS2 (regulator of G protein signaling 2)
- SLC1A1 (solute carrier family 1 member 1)
- SLC38A2 (solute carrier family 38 member 2)
- SOD2 (superoxide dismutase 2)
- SPRED2 (sprouty related EVH1 domain containing 2)
- TNIP1 (TNFAIP3 interacting protein 1)

Decreased expression (9):
- CCNF (cyclin F)
- CYP1B1 (cytochrome P450 family 1 subfamily B member 1)
- MEIS2 (Meis homeobox 2)
- OLFM4 (olfactomedin 4)
- PCP4 (Purkinje cell protein 4)
- RBP1 (retinol binding protein 1)
- RRS1 (regulator of ribosome synthesis 1)
- SMAD1 (SMAD family member 1)
- ZFPM2 (zinc finger protein, FOG family member 2)

Gene list: BRD-K49094915_-666_A375_6.0_h_10.0_um
